Organism: Homo sapiens
Source: Enrichr library Sciplex Drug Perturbation Signatures 2025
Set type: genes differentially expressed after treatment with a drug or compound
Resource: https://jaspar.elixir.no/

Up-regulated or higher (498):
ABCB8, ACLY, ACSL3, ACTG1, ACTN4, ADAM9, ADGRG6, ADIPOR2, ADRM1, AFAP1, AGR2, AHCY, AHI1, AK1, AKAP13, AKR1B10, AKR1C2, AKR1C3, ALDH1A1, ALDH3A1, ANKIB1, ANKLE2, ANKRD13C, ANKRD17, APMAP,
AQP3, AQR, ARF1, ARHGAP11A, ARHGAP11B, ARHGAP12, ARHGAP24, ARL6IP1, ARPC2, ARRB2, ASAH1, ASAP1, ASPM, ASXL2, ATAD2, ATAD5, ATG14, ATG7, ATP13A2, ATP2A2, ATP5F1B, ATP6V1E2, ATP8B1, ATP9B, ATRX,
ATXN10, AUP1, AVEN, AZIN1, B4GALT5, BARD1, BFAR, BPTF, BRCA1, BRI3BP, BTBD9, BUB1, C1QBP, CALR, CALU, CAMK2D, CANX, CAPZB, CARMIL1, CBX3, CCDC138, CCDC88C, CEBPZOS, CEMIP2, CENPB,
CENPF, CEP128, CEP290, CFH, CHCHD3, CHD3, CHEK1, CHN1, CHORDC1, CLASP1, CLSTN3, CLTC, CNOT1, CNTN1, CNTNAP3B, COASY, COBL, COL18A1, COPB1, COX5B, COX6B1, COX8A, CPPED1, CRTAP, CSPP1,
CSTPP1, CTCF, CTDSPL2, CTSL, CUEDC1, CYB561, D2HGDH, DARS1, DCAF10, DCBLD2, DDRGK1, DDX51, DFFA, DGKD, DHCR7, DIAPH1, DIAPH3, DKK1, DMPK, DMXL2, DNAJC1, DNAJC3, DNAJC5, DNM1L, DPY19L1,
DPYSL2, DSG2, DSPP, DTYMK, E2F3, EARS2, ECD, ECPAS, EEPD1, EGFR, EIF2B3, EIF3E, EIF4G1, EIF4G3, EIPR1, EMC10, EMP3, ENAH, ENO1, EPHX1, ERCC3, ESPL1, ETV4, FAM135A, FANCC,
FAT1, FEZ2, FKBP10, FKBP9, FLNA, FLNB, FNBP1L, FOXK2, FRMD3, FTH1, FTL, G2E3, GAK, GAPDH, GINS1, GNG12, GNPDA1, GOLGB1, GOSR1, GPAA1, GPAT3, GPBP1L1, GPX2, GSE1, HACD3,
HCFC1, HDAC3, HDGF, HECTD2, HIPK2, HNRNPA1, HNRNPA2B1, HP1BP3, HSD17B12, HSF1, HSP90AA1, HSP90B1, HSPA5, HSPA8, HSPD1, IGFBP6, IMMP2L, INTS13, INTS2, INTS9, IPO7, IQGAP2, IREB2, IRS2, ITGAV,
ITGB1, JPT1, KAT6B, KCTD1, KDELR1, KDM3B, KHDRBS1, KIF14, KIF15, KIF18A, KIF22, KIF2A, KMT2A, KRIT1, KRT18, KRT8, KTN1, LAMA5, LAMP1, LAPTM4B, LARP1, LDHA, LDHD, LGALS3BP, LGR4,
LIN28B, LIN54, LMAN2, LOC112694756, LRBA, LRIG1, LSM14A, LYRM4, MAGED1, MALT1, MAP1B, MAP2K1, MAP3K5, MAP4, MAP4K3, MAP4K4, MAPKAPK5, MED13L, METTL16, MGST2, MIDN, MKI67, MMAB, MMS22L, MOGAT1,
MORC4, MRPS15, MTDH, MTG2, MTREX, MUC5AC, MYADM, MYL6, MYO18A, MYO1B, MYO5C, MZF1, NAMPT, NCAPD3, NCOA3, NDC1, NDUFA10, NDUFS4, NDUFS8, NEDD4L, NEDD8, NEIL3, NEO1, NFATC2IP, NLK,
NLRP2B, NOP58, NPM1, NPTN, NQO1, NR2F6, NRBP1, NRCAM, NRF1, NRIP1, NRP2, NUP153, ODR4, OPA3, ORC3, OSMR, OST4, OTUB1, OTUD5, P2RY6, P3H1, PA2G4, PACS1, PACSIN2, PAICS,
PARD3, PARN, PATJ, PAXIP1, PDE7A, PDSS1, PEG10, PFN1, PHB1, PHB2, PHGDH, PIAS1, PIK3R1, PLCH1, PLEC, PLEKHH2, PLOD1, PNKP, POLA1, POLR1A, PON2, POTEF, PPFIA1, PPIB, PPM1G,
PPP1R12B, PPP2R5E, PPP3CA, PRKCA, PRNP, PRP4K, PRR11, PRR12, PRXL2A, PSMD1, PSMD11, PSMD8, PTMS, PTP4A2, PTRH2, PUS7, PYGB, RAB10, RACGAP1, RAD54L, RAI1, RB1, RBM3, RBM47, RCCD1,
REV3L, RFX3, RHOA, RIN2, RMP64, RNASEH1, RNF111, RNF167, RNF4, RNFT2, RPL18, RPL19, RPL30, RPL31, RPL32, RPL37A, RPL4, RPLP0, RPLP1, RPN2, RPS12, RPS14, RPS2, RPS6, RPS8,
RRBP1, S100A10, S100A11, S100A6, SACS, SANBR, SAP30BP, SCAF11, SEC11A, SEMA4B, SETD2, SETD5, SETD7, SETX, SF3B4, SFSWAP, SFTPA2, SIL1, SIN3A, SLC12A2, SLC30A7, SLC35B4, SLC38A10, SLC39A11, SLC4A7,
SLC7A11, SLF2, SLMAP, SMARCA4, SMG5, SMOX, SMYD4, SND1, SNX5, SOAT1, SON, SPAG7, SPTBN1, SRSF3, SSH2, STK24, STRBP, SUGP2, SUMF2, SUZ12, SYMPK, SYNE1, SYNGR2, TAGLN2, TAMM41,
TANGO6, TCF7L2, TFCP2, TFRC, TGFBRAP1, TGOLN2, THRAP3, TK1, TKT, TM9SF3, TMBIM6, TMED10, TMED3, TMEM164, TMEM184C, TNFRSF1A, TNKS, TNPO2, TOM1L2, TOP2A, TOPBP1, TPI1, TPR, TPX2, TRAPPC11,
TSR1, TTC1, TUBA1C, TUBD1, TUFM, TULP4, TXN2, U2SURP, UBA2, UBE2M, UBE2Z, UBL4A, UBQLN1, UGDH, UHRF1, ULK4, UQCC1, USP14, USP32, USP54, UTP20, VASP, VPS13A, VPS72, VTI1A,
VWA8, WDR45B, XRCC4, YIF1B, YIPF5, YME1L1, YWHAB, YWHAE, YWHAQ, ZC3H8, ZCCHC7, ZDHHC12, ZFAND3, ZFC3H1, ZFHX3, ZMYM4, ZNF195, ZNF260, ZNF367, ZNF407, ZNF567, ZNF598, ZNF652

Down-regulated or lower (500):
AAK1, ABCC1, ABCC2, ABCC3, ABCC4, ACACA, ACAD10, ACBD3, ACYP2, ADAMTS10, AFF1, AGAP1, AHNAK2, AKAP10, AKIRIN1, AKT3, ALCAM, ALDH7A1, ANK3, ANKMY1, ANKRD11, ANKRD26, ANKS1B, ANXA2, AOPEP,
AP2A2, APP, ARHGAP18, ARHGEF28, ARID2, ARIH1, ARRB1, ASAP2, ASCC1, ASH1L, ATOSA, ATP2C1, ATP6AP1, ATRN, ATXN1, AVL9, AVPI1, B4GALT1, BABAM2, BAIAP2L1, BASP1, BBX, BCAS3, BICC1, BIRC6,
BMPR1B, BMPR2, BTAF1, C2CD2, CA12, CACNA1D, CACNA2D1, CALD1, CCDC91, CCDC92, CCND3, CCNY, CCSER2, CD109, CD2AP, CD46, CDC42SE2, CDK17, CDK19, CDKAL1, CHD6, CKAP4, CLIP2, CLTA, CLU,
COMMD1, COMMD10, CP, CPLX2, CPSF6, CREBBP, CSGALNACT1, CSNK1A1, CTSD, CUX1, CYB5B, CYFIP1, CYP24A1, DCAF6, DDX50, DENND4A, DENND4C, DHX32, DIAPH2, DIP2B, DNAJC11, DNASE1, DNMT3A, DOCK10, DROSHA,
DST, E2F6, EAPP, EBF1, EDEM3, EHBP1, EIF2AK1, EIF2AK2, EIF2S3, EIF3M, ELL2, ELMO1, ELOVL5, EMP2, ENOX2, EPB41, ERBIN, ERC1, ERGIC1, ERRFI1, EVI5, EVL, EXOC4, EXOC6B, EXT1,
FAF1, FAF2, FAM107B, FAM13B, FAM168B, FAM222B, FAM234A, FBH1, FBXL17, FBXL18, FBXL20, FBXO17, FBXO34, FCGBP, FDPS, FGA, FGD6, FHIT, FHL2, FMNL2, FNDC3A, FNDC3B, FTO, G3BP2, GABARAPL1,
GABRB3, GALNT10, GATAD2A, GBE1, GINM1, GIPC1, GLIS3, GNAS, GNE, GOLGA3, GOLM1, GON4L, GPC6, GPCPD1, GRAMD1A, GRAMD1B, GRID1, GRIPAP1, GTF3C2, GTPBP4, GULP1, HACD2, HDAC8, HDGFL3, HDLBP,
HECTD4, HIBCH, HIF1A, HIP1, HLCS, HMGCS1, HNRNPL, HOOK3, HPCAL1, IDH3B, IFT140, IGF1R, IGFBP4, INPP4A, INTS4, IP6K2, ITGB5, ITSN2, IWS1, JMJD1C, JUP, KANSL1, KANTR, KAT6A, KCMF1,
KDM6A, KIAA0319, KIAA1958, KIFC3, KLF7, KYNU, LAMC1, LARGE1, LCLAT1, LDAH, LGSN, LIMCH1, LITAF, LLGL2, LMBR1, LPCAT3, LPGAT1, LPP, LRCH3, LRMDA, LRRFIP1, LRRK2, LTBP1, LTO1, LUC7L3,
MACROD2, MAP3K20, MAPK14, MAPK6, MDM2, MEGF9, MFF, MGLL, MICAL3, MICU1, MICU2, MIDEAS, MIER1, MIPOL1, MKLN1, MLLT6, MLPH, MNAT1, MORF4L1, MPG, MPRIP, MPZL1, MTUS1, MUC5B, MVP,
MYH9, MYL12A, MYLK, MYO1D, MYO1E, MZT2A, N4BP2L2, NAP1L1, NBEA, NBEAL1, NCKAP5, NCOA2, NCOA7, NDFIP1, NDUFS1, NEK7, NF1, NIBAN2, NOL10, NPEPPS, NR2C2, NR2F2, NR5A2, NRG1, NRP1,
NSMCE2, NT5C2, NTN4, NUMB, OLA1, OSBPL10, OSGIN2, OXSR1, PAIP2, PAPPA, PARD3B, PARD6B, PCDH9, PCDHB16, PCMTD1, PCNX2, PCSK5, PCYOX1, PDCD11, PDE10A, PDE4D, PDE8A, PDLIM5, PHF20, PHF20L1,
PHYKPL, PIGT, PILRB, PITPNA, PLA2G4A, PLCB1, PLD5, PLEKHA5, PLEKHB2, PLOD2, PLS1, PLSCR4, PM20D1, PMEPA1, POGZ, PPARG, PPM1H, PRAG1, PRKCSH, PROC, PROCR, PSEN1, PSME4, PTK2, PTPN4,
PTPRF, PTPRM, PTPRS, PUM2, PXDN, QSER1, RAB1A, RAB6A, RABGAP1L, RAD51B, RAD52, RAI14, RALGAPA1, RALY, RAP1B, RARRES1, RBFOX3, RBM19, RBM6, RERE, RHOC, RHPN2, RNASE1, RNF115, RNF19A,
RNF216, RNF38, ROBO1, RPL13A, RPL38, RPRD1A, RPRD2, RPS16, RPS19, RPS6KB1, RREB1, RSF1, RSU1, RTCB, S100A4, SAMD4A, SAMD8, SCD, SCFD2, SCN8A, SEL1L3, SEMA4D, SENP6, SEPTIN9, SERINC3,
SERPINE1, SH3RF1, SHANK2, SHLD1, SHLD2, SINHCAF, SIPA1L3, SLC22A23, SLC25A3, SLC2A13, SLC35F3, SLC38A2, SLC7A5, SLIT3, SMG1, SMG7, SMOC1, SNAP25, SNRNP70, SOS2, SPECC1, SPINT2, SQSTM1, SREBF1, SRGAP1,
SRP54, SSH1, ST6GAL2, STK38, STK39, STRN3, STYXL1, SUCLG2, SUFU, SUPT16H, SVIL, SYNE2, SYT1, TAF1, TANK, TAOK3, TBL1XR1, TENT2, TET3, TFPI, TFPI2, TGFB2, TGFBI, TGIF1, THSD4,
THSD7A, TIMM23, TIMP2, TJP1, TLN2, TM4SF1, TMC7, TMEM156, TMOD3, TNPO1, TNRC18, TNS3, TOM1L1, TOP6BL, TPM1, TPM4, TRA2A, TRAM1, TRPC1, TRPM7, TTC19, TTC21B, TTC28, TTC3, TTC7A,
TUT4, TUT7, TXNRD1, TYW1, UACA, UBAP1, UBAP2, UBE2G1, UBE2H, UBE2Q2, UBE2R2, UBE3A, UBE3C, UBR2, UBR3, UBXN4, USP24, USP34, USP36, USP47, USP9X, VCL, VCP, VDAC2, VMP1,
VPS13C, VPS29, VPS54, WAC, WDFY3, WIPF1, WNK1, WWC1, XPO1, YAP1, YWHAZ, ZBTB20, ZBTB38, ZBTB4, ZC3H3, ZC3HAV1, ZHX2, ZNF207, ZNF254, ZNF277, ZNF280D, ZNF33A, ZNF592, ZNRF3, ZSWIM6

Set: A549 NILOTINIB 100NM 24H
